C1orf54
Homo sapiens, CM4AI KOLF21J CRISPRi Gene Perturbation Atlas, Harmonizome

Up-regulated genes (243):
ABCA6, ABCC12, ABHD15, ABRACL, ACACA, ACE, ACKR2, ADCY4, AGAP2, AHCY, AKNAD1, AKR1A1, ALDH1A2, APMAP, APOLD1, ARHGDIG, ASIC3, ASPG, ASXL1, ATP6V1H, BLOC1S3, BRICD5, C16orf78, C19orf84, C2,
C8orf74, CA4, CAMK2A, CATSPER4, CBLIF, CD6, CDCP2, CDH26, CFAP73, CIDEB, CLCF1, CLCN1, CLIC2, CMPK2, COL20A1, COL8A1, COQ4, CORT, COX16, CPA2, CRHR1, CRTAC1, CSTA, DDX27, DEFB131B,
DEPDC5, DGCR6, DISP2, DLGAP3, DLX6, DNAAF8, DNAH8, DNAJC16, DQX1, DRD4, DUSP8, EBF4, ECM1, EPDR1, EPO, ERAS, FAM13C, FETUB, FLI1, GATA2, GBA1, GHRHR, GLOD5, GMCL2, GML,
GNGT2, GPR151, GPR20, GPR78, GREP1, GRIN3A, GTF2A1L, GUCA1C, GUCY2D, HIGD1C, ICA1L, IKZF3, IL2RB, INAFM1, INSR, IRAK4, IST1, ITIH2, ITK, KCND3, KCNH4, KCNIP3, KCNRG, KCNS1, KIF12,
KIF4B, KLF9, KLHDC8A, KLHL11, KLK14, KMT5B, LCN15, LEKR1, LILRA6, LOX, LPP, LRG1, LRRC25, LYSMD1, MAGEB17, MAGEL2, MED20, MEIOB, MEPE, METTL18, MFSD6L, MIDN, MINPP1, MPP4, MUC22,
MUSTN1, MYH7B, MYOM3, NEUROD1, NID2, NIP7, NMBR, NME8, NOD2, NOX3, NPHP1, NPIPA5, NPIPB9, NPY5R, NRG2, NUCLEOLIN, OCA2, OPN1SW, OR10A2, OR2A25, OR5V1, OXT, PCDHB4, PCDHB9, PCDHGB1,
PDAP1, PDCD2, PHOSPHO1, PKD1L1, PLCZ1, PRDM6, PRDM7, PRRG1, PRSS55, PTK6, PTRH1, PYGM, RAB40A, RASD1, RBM20, RBMS1, RGL4, RIMBP2, ROM1, RTBDN, S100G, SCO2, SEMG1, SERPIND1, SFRP5,
SFTPD, SH3BGRL2, SHCBP1, SIDT1, SLC10A1, SLC13A5, SLC35E4, SLC37A2, SLC47A1, SLC60A1, SLC7A11, SMIM41, SMKR1, SPAAR, SPINK14, SPINK9, SPMAP1, SPRR1B, SPTBN5, ST6GALNAC1, SUSD2, TAGLN, TAPBPL, TEX48, TGFB3,
TGM2, TGM7, TIAM1, TM2D2, TMCO2, TMEM132A, TMEM217, TMEM233, TMEM45B, TMOD1, TMPRSS5, TNMD, TPPP3, TREX2, TRIM47, TRIM73, TRIM74, TRPV5, TRPV6, TSPAN8, TSSK3, TSSK6, TTBK1, TUBB1, TXN,
UBTD2, UCN, UPK1B, USH1G, VSX2, VWC2, WDR81, WIF1, WNT9B, ZBTB39, ZBTB8A, ZCWPW1, ZDHHC7, ZHX2, ZNF277, ZNF285, ZNF416, ZNF534
